tropicamide-2347
Homo sapiens, Harmonizome dataset CMAP Signatures of Differentially Expressed Genes for Small Molecules

Set type: small molecule perturbation
Association: gene-small molecule associations by differential expression of gene following small molecule perturbation
Measurement: gene expression by microarray

Increased expression (99):
ACSM3, ACVRL1, ADGRD2, ADRA1D, AFDN, AIPL1, ALOX12, AP1M2, APOL3, ATP10B, BGN, BIN1, BTF3P11, C22orf46P, CA1, CACNB1, CCN3, CD300C, CELSR3, CENPI, CEP162, CFAP74, CLDN3, CNGB3, COQ7,
CPN2, CRABP2, CSRP2, CYP2A6, DACH1, DAPK3, DCAF15, DDR1, DNAH17, DNAJA4, EFR3B, ENPP1, EPAS1, FAM182B, FZD10, FZD7, GATA1, GPR35, GUCY1A1, GULP1, H2BC6, HCFC1R1, HMGXB3, HOXA10, HOXB9,
HTR1D, IGHG1, KIR2DL3, KLF12, KYNU, LIME1, LIN7A, LIN7B, LPAR2, LRP1, LRRN3, LY6G6C, MAL, MBOAT2, MID1, MLLT10, MMP14, NFKBIB, NR2C1, NR6A1, OAS2, PAX2, PCBP4, PDE7B, PIGZ,
PLXDC1, POM121, PPP1R16B, PTCRA, RBPMS, RGS5, RUFY3, SC5D, SCIN, SGSH, SLC2A8, SLC7A8, SNCA, SYNJ2, SZT2, TEAD3, TECTA, TIAM1, TMT1A, TRAPPC9, TSPAN8, ZCWPW1, ZNF787, ZNF93

Decreased expression (100):
DMXL1 CLK4 LMAN1 PTPN4 ARB2A TMEM38B SRGAP2 SCYL2 IRAK4 FHOD1 METTL22 DENND5A CDADC1 ANKRA2 DYNC2I1 AEN CRYBB2P1 EDEM2 ZNF37BP H2BC7 PSPC1 ZNF85 RBBP5 ST3GAL1 DHRS7B
USP5 ZNF432 RAB3A GCNT1 NRBP1 MLLT11 TMEM168 TLCD3A GPR137B SNIP1 ZNF480 USP8 SLC31A2 MUM1 MYBBP1A CD83 ARF5 GMEB1 METTL16 CEL KAT2B FAM114A2 NMB ARHGAP12 DIXDC1
RETSAT BMS1 HIRA ZNF253 LANCL2 KCNN4 ERF NKG7 CENPC SELENOW SARS2 PRKX KPTN SLC22A4 MED15 GORASP1 ST3GAL5 ATAD5 SUGP1 MYNN WDR5B EOGT TIMM50 EIF2AK3 ZDHHC18
AAAS MAST3 THEM6 B4GALT2 DDX31 CILK1 VPS54 HEMK2 ZDHHC24 TM7SF3 SMG9 FAM8A1 JUNB MARCKSL1 PIK3C2B ZBED1 RBM47 NFE2 ZNF83 CCDC6 KMT5A LRRK1 FGL2 STAG3 PTGER2
